Set: Baicalin_NCI-H1792
Species: Homo sapiens
Database: Harmonizome dataset Tahoe Therapeutics Tahoe 100M Perturbation Atlas
Description: Baicalin perturbation in NCI-H1792 cell line (Tahoe Therapeutics)
Set type: drug perturbation
Association: gene-drug perturbation associations by differential expression of gene following drug perturbation
Measurement: gene expression by RNA-seq

Increased expression (100):
PCBP2, HIVEP2, SMAD3, GPRC5A, VEGFA, ABTB2, GRB10, NHS, EFNA5, MYC, NAV2, SIPA1L1, MAP4K4, FNDC3B, PPFIBP1, FAM20C, LOXL2, RUNX1, EEF2, PPP1R15A, GALNT18, MYH9, ADAMTS14, TGM2, RAD51B,
PRELID2, SDK1, SLC6A6, MCL1, EGFR, SEPTIN9, GBE1, SOD2, INTS6, STK38L, DOCK5, DCBLD2, COL7A1, CEP250, NEDD4L, APLP2, TBC1D8, CCSER1, PFKFB3, SHB, TRIO, ATXN1, WWTR1, LRMDA, PMEPA1,
SIK3, RERE, LHFPL2, MYO10, EEF1A1, GLS2, ANGPTL4, NFE2L1, SLC4A7, VMP1, ZNF638, ECE1, RFFL, HNRNPA2B1, WLS, SPSB1, AUTS2, SLIT2, HUWE1, LPP, PDLIM5, NOTCH2, KSR1, LAMC1, EFCAB13,
NEBL, EXOC6B, NCOR2, HDAC9, CRIM1, KCTD16, NFAT5, B4GALT5, GAREM1, EHBP1L1, PLEC, TCF7L2, RBFOX2, EZH2, ARHGEF2, LGALS12, RAB8B, MAFK, LCOR, FAM219A, TPM3, CPNE1, ZSWIM6, SUPT5H, DHRS3

Decreased expression (100):
- GAPDH (glyceraldehyde-3-phosphate dehydrogenase)
- VIM (vimentin)
- TMSB10 (thymosin beta 10)
- TFPI2 (tissue factor pathway inhibitor 2)
- NAMPT (nicotinamide phosphoribosyltransferase)
- CD55 (CD55 molecule (Cromer blood group))
- FN1 (fibronectin 1)
- FTL (ferritin light chain)
- PTMA (prothymosin alpha)
- STC1 (stanniocalcin 1)
- TPT1 (tumor protein, translationally-controlled 1)
- SERPINE2 (serpin family E member 2)
- S100A6 (S100 calcium binding protein A6)
- TIMP1 (TIMP metallopeptidase inhibitor 1)
- CXCL8 (C-X-C motif chemokine ligand 8)
- ZMYND8 (zinc finger MYND-type containing 8)
- DPYD (dihydropyrimidine dehydrogenase)
- SCD (stearoyl-CoA desaturase)
- TM4SF1 (transmembrane 4 L six family member 1)
- EIF1 (eukaryotic translation initiation factor 1)
- LOX (lysyl oxidase)
- WSB1 (WD repeat and SOCS box containing 1)
- RAB1A (RAB1A, member RAS oncogene family)
- CYP1B1 (cytochrome P450 family 1 subfamily B member 1)
- OSMR (oncostatin M receptor)
- LRRFIP1 (LRR binding FLII interacting protein 1)
- PTPN12 (protein tyrosine phosphatase non-receptor type 12)
- B2M (beta-2-microglobulin)
- ARHGAP5 (Rho GTPase activating protein 5)
- GLCCI1 (glucocorticoid induced 1)
- LMAN1 (lectin, mannose binding 1)
- ENO1 (enolase 1)
- IQGAP1 (IQ motif containing GTPase activating protein 1)
- BTG1 (BTG anti-proliferation factor 1)
- RPLP1 (ribosomal protein lateral stalk subunit P1)
- IER3 (immediate early response 3)
- S100A10 (S100 calcium binding protein A10)
- NAP1L1 (nucleosome assembly protein 1 like 1)
- PDE4D (phosphodiesterase 4D)
- ABCA1 (ATP binding cassette subfamily A member 1)
- RPS21 (ribosomal protein S21)
- AKAP12 (A-kinase anchoring protein 12)
- PTGS2 (prostaglandin-endoperoxide synthase 2)
- RPS19 (ribosomal protein S19)
- RPL35A (ribosomal protein L35a)
- TMSB4X (thymosin beta 4 X-linked)
- IFI16 (interferon gamma inducible protein 16)
- VRK2 (VRK serine/threonine kinase 2)
- KDM3A (lysine demethylase 3A)
- MARCKS (myristoylated alanine rich protein kinase C substrate)
- PNRC1 (proline rich nuclear receptor coactivator 1)
- RPL34 (ribosomal protein L34)
- RPS6KA3 (ribosomal protein S6 kinase A3)
- RPLP2 (ribosomal protein lateral stalk subunit P2)
- CD44 (CD44 molecule (IN blood group))
- GCC2 (GRIP and coiled-coil domain containing 2)
- HLA-B (major histocompatibility complex, class I, B)
- HSP90B1 (heat shock protein 90 beta family member 1)
- SEMA3A (semaphorin 3A)
- PRSS23 (serine protease 23)
- RPS24 (ribosomal protein S24)
- GOLGA4 (golgin A4)
- IL1B (interleukin 1 beta)
- CLMP (CXADR like cell adhesion molecule)
- THBD (thrombomodulin)
- ERO1A (endoplasmic reticulum oxidoreductase 1 alpha)
- SNX9 (sorting nexin 9)
- ZFP36L1 (ZFP36 like 1 zinc finger CCCH-type)
- PRRC2C (proline rich coiled-coil 2C)
- H1-0 (H1.0 linker histone)
- MEF2A (myocyte enhancer factor 2A)
- ARL4C (ARF like GTPase 4C)
- TMEM131 (transmembrane protein 131)
- AHNAK (AHNAK nucleoprotein)
- RIOK3 (RIO kinase 3)
- EGR1 (early growth response 1)
- BASP1 (brain abundant membrane attached signal protein 1)
- STAT1 (signal transducer and activator of transcription 1)
- SERPINE1 (serpin family E member 1)
- RAB27B (RAB27B, member RAS oncogene family)
- KHDRBS1 (KH RNA binding domain containing, signal transduction associated 1)
- MT2A (metallothionein 2A)
- RPS6 (ribosomal protein S6)
- NUMB (NUMB endocytic adaptor protein)
- TIMP3 (TIMP metallopeptidase inhibitor 3)
- HIF1A (hypoxia inducible factor 1 subunit alpha)
- CP (ceruloplasmin)
- ANKRD12 (ankyrin repeat domain 12)
- APBB2 (amyloid beta precursor protein binding family B member 2)
- HSPA5 (heat shock protein family A (Hsp70) member 5)
- RICTOR (RPTOR independent companion of MTOR complex 2)
- ESYT2 (extended synaptotagmin 2)
- LGALS1 (galectin 1)
- RPL31 (ribosomal protein L31)
- RPL32 (ribosomal protein L32)
- KTN1 (kinectin 1)
- KPNB1 (karyopherin subunit beta 1)
- SOX4 (SRY-box transcription factor 4)
- AKAP13 (A-kinase anchoring protein 13)
- TMEM263 (transmembrane protein 263)
